# Increased drug sensitivity in G583NS-Cas9, Temozolomide 20 LD (%Lethal Dose)

Organism: Homo sapiens
Source: BioGRID ORCS
Library: Toronto Knockout version 3 (TKOv3) (CRISPRn, knockout, Cas9)
Format: Pool, negative selection
Genes scored: 16935
Analysis: Delta Z scores
Hit criterion: Score.1 (Z-score) >= 2.0
Study: MacLeod G (2019), PMID 30995489

Phenotypic readout: cell proliferation|the authors compared Bayes Factor scores from TKOv1 infected glioblastoma cells screened in the presence and absence of sub-lethal doses of TMZ to determine genes that sensitize cells to the drug

Hits (417):
TEX9, MGMT, C1orf210, OTUD4, CREB3L2, CAD, SLC25A33, CKAP4, DHX16, HECTD3, ZP3, RNASE6, FNDC11, OGFR, MAMSTR, CRYGN, P2RX5, COMMD7, LYPD5, ZBTB3, TRIM15, TAF1, ZSCAN5A, THG1L, MSTO1,
GADL1, DALRD3, MIDN, MARCHF2, CALHM1, KIFAP3, MBOAT2, QPCT, KRT32, AQP10, TMEM40, OTUD7A, YIPF2, PCIF1, TOM1, EXOSC6, PPIF, SYCP2L, PRAP1, CHCHD4, DUSP7, KCMF1, PRPSAP2, S100A4, PDCL2,
SPMIP6, HOXA10, CBX5, RDH10, TEX26, NAA25, DNAH10, HNRNPH2, ZNF133, LRRC37B, CGRRF1, SLC19A2, CADM2, PRKAG2, HNF4A, ZNF324, SACK1A, TRIM31, ZFAT, KLHL1, VANGL1, ZPBP, PODXL2, DRAP1, CARD6,
GJA8, S100A14, BMPR2, GPRC5D, PGLYRP2, ELSPBP1, MTCH1, DNM2, SDR42E1, MLPH, CNTRL, NHERF4, ZNF419, DRC4, GP1BB, KCTD19, MCMBP, S100A6, NHLRC4, ARHGAP18, ABITRAM, OR4K17, C2orf69, METRNL, STARD9,
BTBD1, REN, IRX6, PTH, CHAF1A, ZNF382, NAV3, C22orf46P, CACNB3, TAS2R3, EQTN, ARL14EP, CYBB, GLYAT, TRIM56, TWSG1, ADGRG5, MAP2K4, SPATA2, ATL3, LRTM2, FSIP2, RNASE4, CARD8, MFAP3,
USH2A, GPR173, CCN1, AZIN1, OR2T4, RFXANK, NT5C2, VSTM2B, CNN2, CCT6B, SYPL2, OTOF, IMPACT, GSTO1, GAN, MASP2, EGR2, BAIAP3, GALNT16, CTTN, STX16, HTR2A, SEPTIN10, HMOX2, ELAVL2,
CERS5, MFSD6, LRR1, KLHL34, LARGE1, PKD2L1, MYPN, CTNNA3, ADAM10, COL6A1, SCRT1, GPRC5A, CAPNS1, GPR137B, GAP43, PAQR6, FBXW7, PSMC3, KRT78, SERPINB6, THEM4, VCF2, SLC44A1, SLC1A3, TMPRSS4,
MTFP1, LRRTM4, ADAM18, PPP1R1A, INTS1, GPIHBP1, SLC35F3, RANBP6, WNT10B, AS3MT, GLRA2, TRIM65, DYRK3, DLX3, ADGRB3, MTHFR, LYPD1, APOC4, SMARCA1, AKAP1, CEBPE, LSAMP, CHMP4C, USP10, ACP6,
CEP68, EYA4, NRAP, CIC, SLC25A29, ICAM5, PEX5, KLKB1, ACTR5, RPA4, IRF2BP2, TRIM60, LIPM, CNTF, RARRES1, POLR1A, METTL21A, KCTD4, KCNC4, FAM219A, KLHL26, GLUD1, ZAP70, OR1B1, BCAT1,
INPP5F, CIAO1, CC2D1B, RAD23A, MECOM, DCT, PNLDC1, AMPD1, RTKN, SNAI2, ETV5, NLRP1, KPNA6, CAST, C1orf116, ARHGAP30, C8orf76, PWWP2B, TMEM204, GPD2, CACNA1A, STRAP, IGLL1, CMTM4, PCCA,
CIMAP1A, SLC25A45, PLAAT4, CORO1C, ZNF474, ABHD3, WDR7, EVC, SDAD1, UBD, DACH2, AP5S1, FHIP2A, ALDH1A3, NECTIN2, CNNM1, BUD13, AWAT2, PTER, NR5A2, PUM3, PDGFA, KCNK18, SUZ12, FAM110A,
TBPL2, BEND5, FOXD2, OR2K2, GAL3ST3, ZNF444, OR14I1, SUSD4, ISM1, MYOC, ZNF200, ACTR6, TATDN3, PTCHD1, SDC4, FAM162A, TTBK1, LST1, FBXO5, IGFALS, ZBTB46, ZNF500, MGAT4A, HOATZ, FIBP,
USHBP1, RTL1, PCSK1, SCYL3, SYNGAP1, DNAJC22, OTOL1, THAP12, MRGPRX2, NOX3, GNAI3, ST6GALNAC2, BAZ2A, LRRC41, BPIFB4, TEKT5, MRPL37, MOB3A, GTF3C6, LINC02868, MRPL58, CELF4, ITPRID1, ANKRD53, DUSP9,
AGTR1, SPMIP5, MYL4, TAT, CNMD, SMARCE1, POLR3F, MIA2, PPP1R15B, TUBGCP3, RAP1GAP2, SLC18A2, CCDC198, PJA1, SNX1, ST3GAL2, METTL25B, TRPC4, FSBP, DUSP12, ADH1A, EFCAB7, SEMA4C, MAX, RPP25,
SLC38A12, SLC6A11, TARBP1, THUMPD1, ASPG, ACSS1, DMAC2L, SPEN, HOPX, NDUFA5, BCO2, SLC26A4, USP47, TMEM53, SLC1A2, SENP5, FAM171B, DIP2B, HEPACAM, ADGRL2, ZNF215, CSNK1A1, CCDC171, FETUB, MYG1,
ZNF24, TMEM74B, MARCHF7, CCAR1, PSPC1, GDPGP1, ADO, PNMA2, ZBTB26, C1GALT1C1, RIPOR1, MPPED1, GMIP, EVPL, TMEFF1, PGAM5, GID8, SHBG, IARS2, PPM1L, FBXO9, PLAGL1, CXCR4, GPAT4, MLF1,
MCMDC2, QTGAL, BRPF1, MCU, NKX2-1, SNAPIN, NUMB, PIGG, KRABD3, PGM5, ELP2, SERTAD2, SH3BGRL, MPHOSPH9, FAM163A, CLCA2, DIP2A

Cells: G583NS-Cas9 (Glioblastoma Cell Line)
Setup: Drug Exposure, 14 Doublings, Temozolomide 20 LD (%Lethal Dose)
Phenotype: response to chemicals
